Organism: Homo sapiens
Source: Enrichr library HDSigDB Human 2021
Set type: gene signatures collected for Huntington's disease research
Resource: https://www.hdinhd.org/

Genes (553):
KCNIP1, TMEM242, GLO1, GRIA2, ALDOA, SEPTIN11, AMPH, ZCCHC3, CNNM2, DDHD2, MTHFS, BBS9, NENF, ABHD8, ABHD14B, PARP9, SAMD8, SLC6A17, CLSTN3, SSR4, C1QL3, LPAR1, CALB2, AMPD2, UBXN11,
FRMD6, ZNF281, PLAAT1, SRP54, HMGB3, RGS2, KRR1, NPM3, NDRG2, FAM169A, FOXP1, HK1, BCR, MPP4, HSP90AB1, SLC25A36, SERTAD1, GPR85, PDE6C, GOPC, SGCB, CYTH3, LRRC49, STXBP1, GPR137B,
TRIM25, MTERF1, YBX1, CRYBG3, HEXB, APBA2, ZFAND3, NEFL, AIP, OTUD7A, MTDH, EBF3, GDPD1, PPP1R1B, RFXANK, FMC1, MAT2A, B3GAT3, AZI2, ERLEC1, ARL6IP1, HEATR6, ABCA1, PLXNC1, TMEM35A,
ADD1, YWHAH, SCRN2, PIP4K2C, STAT3, STX3, ANP32A, TBL2, EFNB3, CNOT6, ADGRA2, SDSL, UBALD2, CHD1L, ARL10, CACNA2D3, PCDH15, HSP90AA1, RXRG, PTGES2, HLTF, HPCAL1, NOP53, SIX6, FRMD4B,
PMEPA1, INTS4, NMT1, ELOVL4, MSRB2, UQCR11, PGAM4, AUH, EEF1AKMT1, KANK3, TWF2, TP53RK, AKR1B1, SOX18, B4GALT1, PDK3, PLPP1, CKS2, IVD, ISOC1, H2BC6, AMD1, MAK, NEURL1, NT5E,
SCAMP5, EPHX2, KCTD1, GALNT2, PIGP, MAPRE3, CADM3, PES1, SLC35E4, OPN1SW, IGFBP5, H2BC5, SMC4, ATP11B, NMNAT1, AGGF1, MBP, ZNF292, TRIM21, H2BC4, LIMA1, DUSP7, MOK, SDC2, PTPRR,
CUL3, NDRG3, ANP32D, DNAJC3, RHO, STRBP, TLE4, CTSZ, PEX11A, DDB2, UNC119, NAT2, CACNA1F, SLC6A15, HSPB8, PFKL, DLAT, DHX16, TEX261, ABCG4, SND1, MPHOSPH9, LRRC61, DNMT3A, MAGED2,
DRC3, SLC40A1, LY86, ITPR3, APEX2, MEPCE, GNB4, TMEM185A, CKLF, EMB, ZBTB44, PIGS, HMGCS1, H2BC11, EBPL, ATP6V1D, PACSIN2, RHOT1, LCMT2, CBLL1, DHX32, PARP12, CLBA1, CBLL2, PIGC,
AMOTL2, COX7C, TMEM191C, CEND1, DCLK1, TMEM38B, PPIB, OAZ2, EDEM2, GRB10, NOTCH1, PRMT7, MBOAT1, TNFSF12-TNFSF13, CCNDBP1, TTC8, DYNLT1, ANK3, GUCA1ANB-GUCA1A, DHCR24, SH3GLB1, HIP1R, ENC1, AKR1B15, PITPNM2,
XBP1, VSTM2A, PDZD11, KCTD12, CRYL1, DYNLL1, YIPF1, SIN3B, SPEG, SLMAP, CLTRN, FLCN, CDK5R1, KCNA5, C1QA, LAPTM4B, NRARP, ZNF830, PIAS3, GGT7, CHRNA5, MAB21L2, NUDT5, HMGN5, PRKCB,
GET4, RSPH9, PFKP, CLIP1, C1QB, NSUN4, RASA2, KCNB1, TSPAN13, TC2N, CTLA4, CSRP2, SDC3, TRIB1, RABL3, PRKCD, THBS1, CDK8, COPB2, WFDC12, SMARCA1, NRIP3, ERGIC3, ELOVL2, NREP,
LYAR, RBFOX1, PCDHB16, MPG, GDAP1, RFXAP, BCL2L11, PRDX2, HMGN1, TNFSF12, SNCG, BUB1B, UNC5C, EXT2, ZFP30, MTREX, TMEM230, NECAB2, SLC44A1, TESK2, ETFBKMT, ARAP1, CKB, EXTL2, PCDHB14,
PDCL3, PRDM5, SCRN3, BACE1, STMN2, TRMT10A, GNB5, RGS8, HNRNPU, TIAL1, NCOR2, STAC2, LAMP2, FTL, GABPB1, DOHH, EBF1, NAP1L5, SLAMF9, FGF21, PABPC4, AS3MT, PKD2, RNMT, VPS54,
ELL, RAP1A, ACAA2, KAT2B, NPEPL1, SPG21, MAGI2, MEDAG, XPO1, ELOA, FAM161A, H2AZ2, CFAP61, TMED3, DST, HSP90AB3P, ATP6V0E2, PLEKHA7, DDX1, WDR45B, PPM1B, HIP1, SURF4, U2SURP, RGS4,
CEMIP2, DHRS7, TREX1, ERO1A, TBXT, PFDN2, STARD10, GP1BB, USP48, PDC, COX6B2, ATP5MC1, MYL12A, AKTIP, KIFC3, ST6GALNAC5, FBXO9, BNIP3L, TMSB10, TRIB3, CCDC91, STX6, SLC7A4, AKR1B10, IGF2,
KCMF1, TF, BZW2, NAT1, SGCE, ANP32CP, COL7A1, ARR3, MMP9, PDE6H, TUBB, H2BC21, RBP4, EGFL7, CMTR1, CR1L, BACH2, SMYD5, CFLAR, NOL12, TOR2A, FHOD3, BTG2, SELENOP, TRPT1,
FHDC1, MIER2, RASGRF1, UBXN1, H2BC7, GNB3, ENO1, PRPF19, KDM1A, KCNE2, FMC1-LUC7L2, UBE2A, RPL22, RGL3, TMX2, COX8A, VLDLR, NUDT19, DCAF4L2, H1-0, SUSD4, SLC25A33, HSP90AA4P, JAM3, LMO1,
NFYA, CBX4, MAGOHB, DDX6, DCAF4L1, SH3BP4, ALPK2, OLFM1, UBAP2, BBS2, UAP1, NCK1, IRS2, MACF1, LGALSL, SNX12, ZMAT5, ZNF704, DCAF11, SVOP, SHROOM3, GALK2, PTMS, PLGRKT, CNTNAP2,
RAB22A, KHDRBS3, FAM114A2, FANCE, PON1, PCMT1, DDX5, CLTB, CPLX4, ST8SIA2, PXN, GDAP1L1, RETSAT, HM13, DTX1, LIMCH1, PMM1, SENP3, COMTD1, RCAN2, CIPC, EIF3B, TIAM2, CDCA3, KATNA1,
GALNT1, APLP1, INHBB, FKBP11, B3GNT2, ABCA4, PRELID3A, HMGB1, TPP2, ASPH, SLC25A29, H2BC10, CDC45, GUCA1A, TIMM44, APOBEC2, TCL1B, TCP11, MAP4K3, COX5B, ST3GAL3, PTPRZ1, GABRD, SEPTIN8, TTYH2,
SH3BGRL3, OGT, GABRR2, TMEM191B, E2F3, KMT5C, CR1, NEK7, TOB2, SCD, CKAP4, MSL2, E2F6, VSTM2B, IRGM, SEPHS1, EPB41L2, ZDHHC2, EMG1, PDK1, MYL12B, CAP2, MAPK12, PPP2R2B, ASS1,
AMACR, KIF1B, PGAM1, DCAF4, MYDGF, EIF4E, ACYP2, PDIA6, SLC25A5, ANKS1A, CCKBR, H2BC8, EXT1, PGK1, RNASEK, RAB2B, WWOX, DHPS, PCBP4, RPP30, DNAJC15, KCNN4, CRB1, FAAP20, TMEM205,
BLVRB, LIMD1, DAGLB

Gene list: Expression In Retina Of 9 Wk R7E Spinocerebellar Ataxia 7 Mice GSE3634
Study: GSE3634
